Organism: Homo sapiens
Source: Harmonizome dataset Tahoe Therapeutics Tahoe 100M Perturbation Atlas
Set type: drug perturbation
Association: gene-drug perturbation associations by differential expression of gene following drug perturbation
Measurement: gene expression by RNA-seq

Increased expression (100):
- PDE4D (phosphodiesterase 4D)
- VIM (vimentin)
- SMOC1 (SPARC related modular calcium binding 1)
- PM20D1 (peptidase M20 domain containing 1)
- WWOX (WW domain containing oxidoreductase)
- MCL1 (MCL1 apoptosis regulator, BCL2 family member)
- HNRNPA1 (heterogeneous nuclear ribonucleoprotein A1)
- FLNA (filamin A)
- MYH9 (myosin heavy chain 9)
- HSP90AB1 (heat shock protein 90 alpha family class B member 1)
- HNRNPA2B1 (heterogeneous nuclear ribonucleoprotein A2/B1)
- FNDC3B (fibronectin type III domain containing 3B)
- CRIM1 (cysteine rich transmembrane BMP regulator 1)
- BASP1 (brain abundant membrane attached signal protein 1)
- HIVEP2 (HIVEP zinc finger 2)
- NFAT5 (nuclear factor of activated T cells 5)
- SAMD4A (sterile alpha motif domain containing 4A)
- ATXN1 (ataxin 1)
- RPS12 (ribosomal protein S12)
- HNRNPH1 (heterogeneous nuclear ribonucleoprotein H1)
- SHANK2 (SH3 and multiple ankyrin repeat domains 2)
- ZSWIM6 (zinc finger SWIM-type containing 6)
- FAM107B (family with sequence similarity 107 member B)
- BMP6 (bone morphogenetic protein 6)
- SOD2 (superoxide dismutase 2)
- PRELID2 (PRELI domain containing 2)
- APLP2 (amyloid beta precursor like protein 2)
- RRM2 (ribonucleotide reductase regulatory subunit M2)
- PPP1R15A (protein phosphatase 1 regulatory subunit 15A)
- ABTB2 (ankyrin repeat and BTB domain containing 2)
- AGAP1 (ArfGAP with GTPase domain, ankyrin repeat and PH domain 1)
- RPL23 (ribosomal protein L23)
- PITPNC1 (phosphatidylinositol transfer protein cytoplasmic 1)
- FHIT (fragile histidine triad diadenosine triphosphatase)
- PDE8A (phosphodiesterase 8A)
- MACF1 (microtubule actin crosslinking factor 1)
- IMMP2L (inner mitochondrial membrane peptidase subunit 2)
- UBASH3B (ubiquitin associated and SH3 domain containing B)
- NEDD4L (NEDD4 like E3 ubiquitin protein ligase)
- DOCK5 (dedicator of cytokinesis 5)
- ARHGAP26 (Rho GTPase activating protein 26)
- MSN (moesin)
- RPS3 (ribosomal protein S3)
- RAD51B (RAD51 paralog B)
- TBC1D8 (TBC1 domain family member 8)
- FMNL2 (formin like 2)
- RPS4X (ribosomal protein S4 X-linked)
- LANCL1 (LanC like glutathione S-transferase 1)
- SFPQ (splicing factor proline and glutamine rich)
- CYP24A1 (cytochrome P450 family 24 subfamily A member 1)
- AKAP12 (A-kinase anchoring protein 12)
- TPM3 (tropomyosin 3)
- CMIP (c-Maf inducing protein)
- RPL13A (ribosomal protein L13a)
- PRKCE (protein kinase C epsilon)
- ALCAM (activated leukocyte cell adhesion molecule)
- INTS6 (integrator complex subunit 6)
- HSP90AA1 (heat shock protein 90 alpha family class A member 1)
- CABIN1 (calcineurin binding protein 1)
- UBR5 (ubiquitin protein ligase E3 component n-recognin 5)
- EPAS1 (endothelial PAS domain protein 1)
- PTPRJ (protein tyrosine phosphatase receptor type J)
- LRMDA (leucine rich melanocyte differentiation associated)
- CEP250 (centrosomal protein 250)
- PMEPA1 (prostate transmembrane protein, androgen induced 1)
- HERC4 (HECT and RLD domain containing E3 ubiquitin protein ligase 4)
- SRRM2 (serine/arginine repetitive matrix 2)
- SRSF5 (serine and arginine rich splicing factor 5)
- PHLDB2 (pleckstrin homology like domain family B member 2)
- SMAD3 (SMAD family member 3)
- CPNE1 (copine 1)
- SEPTIN9 (septin 9)
- PRRC2C (proline rich coiled-coil 2C)
- PTPRG (protein tyrosine phosphatase receptor type G)
- RPL7 (ribosomal protein L7)
- TEAD1 (TEA domain transcription factor 1)
- GPC6 (glypican 6)
- UTRN (utrophin)
- EIF5 (eukaryotic translation initiation factor 5)
- PLEC (plectin)
- PABPN1 (poly(A) binding protein nuclear 1)
- NHS (NHS actin remodeling regulator)
- RPL11 (ribosomal protein L11)
- EXT1 (exostosin glycosyltransferase 1)
- EFNA5 (ephrin A5)
- NASP (nuclear autoantigenic sperm protein)
- HYOU1 (hypoxia up-regulated 1)
- RPS7 (ribosomal protein S7)
- EIF4G1 (eukaryotic translation initiation factor 4 gamma 1)
- CTNNB1 (catenin beta 1)
- SPTBN1 (spectrin beta, non-erythrocytic 1)
- CEMIP (cell migration inducing hyaluronidase 1)
- ZNRF1 (zinc and ring finger 1)
- EPB41L2 (erythrocyte membrane protein band 4.1 like 2)
- SIPA1L1 (signal induced proliferation associated 1 like 1)
- FAT1 (FAT atypical cadherin 1)
- ACLY (ATP citrate lyase)
- CALM1 (calmodulin 1)
- KYNU (kynureninase)
- MGAT5 (alpha-1,6-mannosylglycoprotein 6-beta-N-acetylglucosaminyltransferase)

Decreased expression (100):
- GAPDH (glyceraldehyde-3-phosphate dehydrogenase)
- TXNRD1 (thioredoxin reductase 1)
- ROBO2 (roundabout guidance receptor 2)
- IGF2 (insulin like growth factor 2)
- ACTG1 (actin gamma 1)
- ERO1A (endoplasmic reticulum oxidoreductase 1 alpha)
- IGFBP3 (insulin like growth factor binding protein 3)
- ERBIN (erbb2 interacting protein)
- POTEF (POTE ankyrin domain family member F)
- CYP1B1 (cytochrome P450 family 1 subfamily B member 1)
- CXCL8 (C-X-C motif chemokine ligand 8)
- S100A6 (S100 calcium binding protein A6)
- MAP3K20 (mitogen-activated protein kinase kinase kinase 20)
- IER3 (immediate early response 3)
- S100A10 (S100 calcium binding protein A10)
- TPM4 (tropomyosin 4)
- EGR1 (early growth response 1)
- TMSB10 (thymosin beta 10)
- OSMR (oncostatin M receptor)
- GRAMD1B (GRAM domain containing 1B)
- HDAC9 (histone deacetylase 9)
- MT2A (metallothionein 2A)
- RPL35A (ribosomal protein L35a)
- HSP90B1 (heat shock protein 90 beta family member 1)
- AP2B1 (adaptor related protein complex 2 subunit beta 1)
- EIF1 (eukaryotic translation initiation factor 1)
- CAVIN1 (caveolae associated protein 1)
- PDIA3 (protein disulfide isomerase family A member 3)
- RBM39 (RNA binding motif protein 39)
- SEMA3A (semaphorin 3A)
- RICTOR (RPTOR independent companion of MTOR complex 2)
- GLG1 (golgi glycoprotein 1)
- AK1 (adenylate kinase 1)
- STC1 (stanniocalcin 1)
- ANKRD28 (ankyrin repeat domain 28)
- MAP1LC3B (microtubule associated protein 1 light chain 3 beta)
- FTH1 (ferritin heavy chain 1)
- PYGL (glycogen phosphorylase L)
- ARPC2 (actin related protein 2/3 complex subunit 2)
- CFDP1 (chromatin remodeling protein CFDP1)
- GPRC5A (G protein-coupled receptor class C group 5 member A)
- ZMYND8 (zinc finger MYND-type containing 8)
- SEMA3C (semaphorin 3C)
- LOC102724023 (glutamine amidotransferase class 1 domain containing 3B)
- ITGB1 (integrin subunit beta 1)
- BABAM2 (BRISC and BRCA1 A complex member 2)
- LOC112694756 (uncharaterized LOC112694756)
- RBM25 (RNA binding motif protein 25)
- NAV3 (neuron navigator 3)
- KPNB1 (karyopherin subunit beta 1)
- CD99 (CD99 molecule (Xg blood group))
- RAB10 (RAB10, member RAS oncogene family)
- CALM2 (calmodulin 2)
- SNX14 (sorting nexin 14)
- MTHFD1L (methylenetetrahydrofolate dehydrogenase (NADP+ dependent) 1 like)
- RASSF8 (Ras association domain family member 8)
- PTP4A1 (protein tyrosine phosphatase 4A1)
- KIF5B (kinesin family member 5B)
- RPS6 (ribosomal protein S6)
- STAT3 (signal transducer and activator of transcription 3)
- SERPINE2 (serpin family E member 2)
- PPP2R2A (protein phosphatase 2 regulatory subunit Balpha)
- ARID2 (AT-rich interaction domain 2)
- SCD (stearoyl-CoA desaturase)
- HIBADH (3-hydroxyisobutyrate dehydrogenase)
- RIN2 (Ras and Rab interactor 2)
- ZNF207 (zinc finger protein 207)
- ATXN3 (ataxin 3)
- SLC7A11 (solute carrier family 7 member 11)
- RHOA (ras homolog family member A)
- PTMA (prothymosin alpha)
- CENPF (centromere protein F)
- GNAS (GNAS complex locus)
- SMURF2 (SMAD specific E3 ubiquitin protein ligase 2)
- INO80 (INO80 complex ATPase subunit)
- CA2 (carbonic anhydrase 2)
- RPS15 (ribosomal protein S15)
- RPL34 (ribosomal protein L34)
- TFPI (tissue factor pathway inhibitor)
- DENND5B (DENN domain containing 5B)
- TM4SF1 (transmembrane 4 L six family member 1)
- AHNAK (AHNAK nucleoprotein)
- IGFBP4 (insulin like growth factor binding protein 4)
- CYRIB (CYFIP related Rac1 interactor B)
- FBXO11 (F-box protein 11)
- ETFA (electron transfer flavoprotein subunit alpha)
- RPL8 (ribosomal protein L8)
- YY1 (YY1 transcription factor)
- S100A9 (S100 calcium binding protein A9)
- NOP58 (NOP58 ribonucleoprotein)
- SRGAP1 (SLIT-ROBO Rho GTPase activating protein 1)
- ELL2 (elongation factor for RNA polymerase II 2)
- PHLDA1 (pleckstrin homology like domain family A member 1)
- BIRC3 (baculoviral IAP repeat containing 3)
- RAB1A (RAB1A, member RAS oncogene family)
- HSPA5 (heat shock protein family A (Hsp70) member 5)
- SLC2A3 (solute carrier family 2 member 3)
- HLA-B (major histocompatibility complex, class I, B)
- RBPJ (recombination signal binding protein for immunoglobulin kappa J region)
- BICC1 (BicC family RNA binding protein 1)

Gene list: Olanzapine_NCI-H2030
Olanzapine perturbation in NCI-H2030 cell line (Tahoe Therapeutics)
